Organism: Homo sapiens
Source: Enrichr library MCF7 Perturbations from GEO
Set type: genes differentially expressed in MCF7 cells after a perturbation
Resource: http://www.ncbi.nlm.nih.gov/geo/

Up-regulated or higher (413):
PLA2G6, EIF2AK4, RHOD, LYAR, DNAJA3, MAST2, MREG, MYBL1, ITPK1, PCDHB9, NT5C2, ASCL2, YES1, SRFBP1, IRX2, S100A1, FJX1, AMD1, NPIPA1, DDX10, PPAT, NALF2, GPT2, USP6, SELENOI,
DKC1, RERG, BLZF1, HLA-DRB1, NXT1, MYOF, SNX24, TMEM267, SNORD87, HSD17B7, AKAP1, CELSR2, NLK, BRIX1, SLC35D4, SNORA25, CCDC170, KLF4, NADSYN1, LRRC37BP1, DPP9, THSD4, BRICD5, CEP55, KPNB1,
CAP2, MIRLET7C, AP3M2, ISG20L2, CXXC5, AOC4P, MCM6, CNNM1, SLITRK6, IGFBP4, ABHD18, NKTR, KTN1, PFAS, SEC14L2, ADAMTSL5, ACTR2, ABO, FAM216A, RMI2, SYT12, RAB31, NEURL4, PEX11A, ANXA9,
UGGT1, ZNF239, NPIPB5, HEY2, RNF170, RET, PNN, ADAMTS9, PPTC7, SCNN1A, TOPBP1, CEBPZ, PMS1, PAK1IP1, SPDL1, TMED10, SLC25A22, NOP56, UHRF1, SEMA3C, STC2, TPBG, COA7, ZNF529, PGR,
ARL14EP, USPL1, SDAD1, FAM86C1P, SLC7A6, XBP1, GMNN, LMOD3, OTUD6B, NAV2, IRS1, RPP40, GADD45B, ADCY3, EGLN2, ABAT, DUSP19, NOP58, KLF10, SLC27A5, BMS1P1, DDX55, FOXC1, CHD1, ANKRD18DP,
SSPN, GINS2, GPATCH4, COLEC12, ZNF692, AGPAT5, NSRP1, RABEP1, ITGA2, G3BP1, PKIB, CAV1, RNY3, RRN3, SRSF1, DDX21, ZNF721, THBS1, LOC100134868, EDRF1, PPIA, ZNF786, NUP210, GALNT4, CITED4,
SLC71A3P, NRIP1, MAK16, PLEKHH1, RAD9A, NETO2, EIF3A, SLC35F6, RARA, ARL3, NPAT, COX20, HEATR1, RPF2, ORC6, MAP6D1, UFSP1, UGCG, EPS15L1, UGT2B15, MYC, DDIAS, NOL8, BARD1, OLFML3,
DDX39A, IL17RB, FANCI, USP49, DCLRE1B, BOD1, SNHG15, RHOBTB3, KCNK6, KRR1, HERC6, PLEKHA5, SLC38A2, CXCL12, GEMIN4, WWC1, TPD52L1, PTMA, PCNT, ADCY9, CENPU, SVIL, PHF3, CCDC88C, PSTPIP2,
FKBP4, CTPS1, ANXA4, MAP3K8, KCNK15, LOC729603, SGK3, SMG1P1, RASGRP1, KRT19, MPPED2, TRMT1, CEP164, RAMP2-AS1, CDT1, PHLDA1, TSKU, GOLGA6L6, AUNIP, TMEM106B, ROCK2, ISOC1, UNC5A, PCSK5, NHERF1,
PMAIP1, PPP1R9A, MTFP1, CALCR, GADD45G, HSPA4, ZNF354A, RRS1, RCL1, CCND1, DCPH1, ECT2, SIPA1L3, FCMR, THOC5, NIFK, MAGT1, NEIL2, CCP110, IGFBP5, MTHFD1, STIL, TCERG1, ST8SIA6, NCOR2,
SLC2A1, TIMM8A, SLC7A5, TRMT10C, SLC30A7, AP1S2, PKN2, NAA15, PAXIP1-DT, CEP135, BOP1, CPLX1, PUS7, DDX18, ZNF738, FGD3, AP1B1, CA2, IRX2-DT, PDCD7, TTC7B, FAM86HP, CYP26B1, CA12, SRSF11,
MYB, PTGES, PIK3R1, POC1B, ZNF12, RIF1, SRSF7, TTLL12, GINS3, GPR148, ZDHHC14, TMEM181, IL18, IBTK, EEIG1, DOP1A, ZNF562, SLC1A4, FCHSD2, HERC5, MICB, SSTR2, CDC37L1, LINC01291, DOK7,
STIP1, MED13L, UCK2, WDR75, ZNF674, NOP16, TTF2, SNORA24, SBDS, SOX3, FLNB, TUBE1, MCM2, ZNF486, CCDC86, RSRP1, BIRC3, KIFC2, SNORA70, KIAA0232, PCP4, MBD4, SIGIRR, PRR7, TMEM64,
POLD1, VEZF1, PUM3, PLOD2, RPP25, DDX46, SNORD104, TMEM120B, SNHG9, TRIM8, CYP51A1, RRP12, MIR320B1, B3GALNT1, SLC24A3, SNORD65, SLC25A24, LRRFIP1, PUS1, NOLC1, NUCB2, BYSL, NOC3L, GPR68, PRAG1,
KCNJ2, TMEM184A, GOLGB1, RBM25, BBX, EEA1, GREB1, ADM, SIAH2, SLC29A1, SLC22A5, MIS18BP1, HOOK1, VPS9D1-AS1, KCNJ9, MIR617, DMC1, RBM6, LOC613037, ERGIC2, RAPGEFL1, ZNF135, CHEK1, GGA2, UBAP2,
TRMT13, HSPB8, FANCE, ELOVL2, CSPP1, HUWE1, IFT74, CHD9, IDUA, FOS, ALPP, MOCS3, SGK1, KCNK17, DIS3L, ASB16, SLC27A4, ACIN1, CUEDC1, TWNK, SNORA61, NIP7, PRSS23, MAP9, CTSD,
SNORA80E, DEPTOR, SFXN2, DKK1, CSAD, LRIG1, USP8, SNORA7A, SNHG28, MAN2C1, DOCK1, KRT13, MESP1

Down-regulated or lower (187):
RNF144B, ID3, POLB, LRRC42, RPRM, SHD, IDH1, FNTB, ZSCAN21, C11orf52, CYP1A1, VPS54, SVBP, IFTAP, CYSRT1, CBLC, ABCC5, RND1, ZFAND5, MIR487B, LOC401052, LYPD6B, HHLA1, SNORD13, GPR88,
NRP1, NDRG1, MIR625, CRADD, TNNC1, RFTN1, CHRNB3, EXT1, BHLHE40, TMSB4Y, GPR150, MSRB1, SGMS1, MRPS33, SLC41A2, MCCC1, TNS3, MYLIP, PRR15L, RPL21, ELMOD2, KHNYN, S100A14, TLE1, STX3,
BMPR1B, SERPINB1, MRPL33, BIK, CCDC92, EFHD1, DAB2, OAT, ACAA2, TSPAN9, TEAD2, GPC4, CYP1A2, RAB9A, CCNG2, FUT7, TM4SF1, ST3GAL1, OAZ2, WBP2NL, FAM174B, F11R, PIR, ZNF329, PLK2,
BCAR3, TMTC2, VASN, NECAP2, TP53INP1, RAB35, MT2A, CETN2, MIR1282, SPACA9, MIR302E, TIPE2, RETSAT, C1orf56, DRAM1, MIR449B, FAM131A, S100A6, MSX2, CEMIP, WASHC3, MIR513A2, ANKRD13C, IRF2BPL, SHISA2,
CYP24A1, RNU5A-1, BCAS3, PTGER4, CSRNP1, MT1A, MIR639, NUAK1, TRAFD1, IGFBP3, EFNA1, HPS3, TXNRD1, INSIG2, EMP1, PMEL, CD163L1, PLEKHF1, MARCKS, MESTIT1, PSMD3, PTRHD1, CDON, OSBPL10, VEGFC,
RND3, ANKRD50, HECW2, CRISPLD2, EIF3F, SEPTIN8, ACKR3, VIPR1, TMEM14A, MIR602, LIMA1, GLRX, SOX2, ANGPTL5, LYPD3, TMPRSS2, ZG16B, ASB9, C20orf144, CBX6, ALDH3A1, MEP1B, PRSS8, SMARCE1, SALL4,
MIR206, MXD4, SPA17, PLOD1, ARPC1B, LOC441455, MYDGF, EFEMP1, SH3BP4, TFPI, ZNF428, CMTM8, BTBD10, RASD1, PRKAG1, SOCS2, HMOX1, HOXC13, GTF2H5, TNFRSF11B, ALDH1A3, IER2, ENC1, RNU6-15P, ARNT2,
KYNU, HILPDA, ZSCAN5A, ACP2, UGT1A6, LLGL1, CDC42EP4, S1PR3, ZNF708, GCHFR, BMF, CFTR

Gene set: estrogen GSE48927 mcf7:194
Study: GSE48927
